Gene set: Cohesin-Sa1 Cohesin-Sa2 Chromosome Organization GSE101921 1
Species: Homo sapiens
Database: Enrichr library RNAseq Automatic GEO Signatures Human
Study: GSE101921
Set type: genes differentially expressed between conditions of a GEO RNA-seq study

Up-regulated or higher (250):
ABCA2, ABCC2, ABCC5, ABCD3, AC025335.1, ACTG1, ADAMTSL4, ADCY1, ADIRF, ADM, ADORA2B, AFAP1L1, AFF1, AGR2, AHCY, AKR1C1, AKR1C2, ANXA6, ARHGAP26, ARSA, ARV1, ASPNAT, ASS1, ATF5, ATL1,
ATOH8, ATP6V0E1, BEND6, BMP2, BMP6, C1QTNF9B, C6orf132, CAPN8, CARM1, CCL5, CCND1, CCND2, CD24, CDK2AP1, CDKN1A, CGN, CH507-42P11.8, CHI3L2, CLTRN, CPPED1, CPT1A, CTSD, CXCL16, CXCL3, CXCL8,
CYSRT1, CYSTM1, DDX49, DIPK2A, DNAJC25-GNG10, DNTTIP2, DTWD2, DUSP23, ECM1, EIF2B4, EME2, ENPP3, EPGN, EPPK1, EREG, ERRFI1, ETFDH, F3, FAM110B, FAM162A, FAM50B, FDXACB1, FOLR1, FOSB, FST,
FTH1, FUCA1, FYB1, GABPB2, GLDC, GLIPR1, GNG10, GNPDA1, GPRC5A, GRK5, HAS3, HERC6, HINT3, HK2, ICAM1, IDH2, IDUA, IFIT1, IFIT2, IFIT3, IGFBP3, IL1RN, IL33R, IL6R, INPPL1,
INTS10, ISG15, ISG20, KCNQ5, KITLG, KLHDC4, KLK5, KRR1, KRT18, KRT6B, KRT6C, KRT80, L1CAM, LAD1, LAMA1, LAMP3, LANCL3, LGALS3, LOX, LPCAT2, LRAT, LRPPRC, LRRC3, LYPD3, MAP2,
MAPKBP1, MATCAP2, MDM2, MESP1, METTL25, MGAM, MMAA, MMP15, MPRIP, MRC2, MUC1, MYO5B, NABP2, NADK2, NBN, NCBP2, NCF2, NIBAN1, NPC2, NR4A1, OASL, ODC1, OSR1, P3H2, PAPPA,
PCDH7, PDCD11, PGBD5, PGPEP1, PHLDA2, PITPNC1, PLCD3, PLCG2, PLCXD2, PLEKHG5, PMAIP1, PMVK, POC1B, PODXL, PRKAR1B, PRSS23, PSD4, PSMG1, PTRH2, PXDN, PYROXD1, RAB31, RAB3B, RABGGTA, RAET1G,
RALGAPA1, RASSF10, RIGI, RNF216P1, RP11-34P1.2, RPS6KA4, RSAD2, RYR2, S100A10, S100A6, SDR42E1, SECTM1, SERPINB2, SERPINB7, SH2D4A, SH2D5, SH3TC2, SIK1, SIPA1L2, SLC17A5, SLC20A1, SLC25A23, SLC30A1, SLC35E4, SLC39A10,
SLC46A1, SLC4A11, SLC6A9, SLC7A8, SLIT2, SMAD6, SMG7, SNN, SOCS2, SOX15, SP8, SPHK1, SPIN1, SPOCK1, SPP1, SPTBN5, SRD5A3, SRXN1, STAG1, STAT1, STC2, STEAP3, STOM, STS, SUGCT,
SULF1, SULF2, SUSD2, SVEP1, SYCE3, SYT14, TFRC, TMEM131L, TMEM158, TP53I3, TRIM58, TRNP1, TXNRD1, UBASH3B, VSIG10L, WARS1, WNT7B, WNT9A, XYLT1, ZDHHC1, ZFYVE9, ZNF114, ZNF185, ZNF488, ZNFX1

Down-regulated or lower (250):
AAAS, AARS1, AARS2, AC004556.1, ACKR3, ACSS2, ADA, ADAM19, ADAM8, ADAMTS9, ADAP1, AGAP2, AGO1, ALAD, ALDH5A1, ALOX15B, ALOX5AP, ANKRD2, APOBEC3C, APOBEC3G, ARAP3, ARHGEF16, ASF1A, B3GLCT, B4GALNT1,
BACE1, BASP1, BCAR3, BCL11B, BCL6, BDNF, BIVM, BOLA3, C1orf115, C1R, CAV1, CC2D2A, CCL20, CD82, CD9, CDC25B, CDC25C, CEBPD, CFAP251, CHD1L, CHGB, CIZ1, CNOT8, COL27A1, CPE,
CSF3, CSGALNACT1, CSNK2A2, CTCF, CTSB, CUL4B, CYP27B1, DDHD2, DEF6, DEF8, DENND4B, DHX30, DMKN, DNAAF9, DNER, DUSP6, EFEMP1, EHD2, EHD3, EPDR1, ERFE, EXT2, F2R, F2RL1, FADS1,
FAM114A1, FAM20C, FBLN1, FGFBP1, FHOD3, FMNL1, FXN, GABRA2, GCNT1, GFPT2, GGH, GGT7, GOT2, GRAMD1B, GRK2, GRK6, GSTO2, H1-10, H2AZ1, HDDC3, HMGB3, HOMER3, HSD17B2, IFITM2, IFT46,
IGFBP4, IGSF9, IL24, INPP5E, ITGA10, ITGA4, ITM2C, KCNJ15, KIF22, KLHDC2, KRT14, LPGAT1, LRATD1, MACROH2A2, MAGED2, MAP4K2, MAPK3, MCAM, MCF2, MCL1, MEF2D, MEFV, MELTF, METTL5, MFAP5,
MFSD2A, MIF4GD, MIPEP, MISO1, MME, MMP14, MMP28, MOB3B, MOK, MRPS2, MT1E, MT1F, MT1X, MT2A, MTMR6, MTSS1, MUS81, MYO18A, MZT2A, NAGA, NALF2, NDUFAF3, NEK2, NEURL1B, NIPAL3,
NIPAL4, NIPSNAP2, NLRP3, NLRX1, NOMO2, NR2C1, NSMCE4A, NUF2, OCRL, OPLAH, PAIP1, PARP6, PBXIP1, PDPN, PGAP4, PHC1, PIGC, PIM1, PLAU, PLEKHG4, PPA2, PROM2, PRSS12, PRXL2A, PTK2B,
PTPRS, QDPR, RAPGEF3, REX1BD, RFC4, RGL2, RNPEPL1, RP9, RPA3, RPL22L1, RPL26L1, RTEL1-TNFRSF6B, RUNX2, SAA2, SAAL1, SACK1A, SCNN1G, SCRN1, SEC14L2, SEMA3F, SEMA4B, SERPINA1, SF3B6, SH3RF2, SHISA9,
SLC16A14, SLC25A22, SLC2A3, SLC35B2, SLC37A4, SLC39A8, SLC43A1, SMAD3, SMCO4, SMTN, SNAI2, SNRPD1, SNX10, SPR, ST6GALNAC2, STING1, STMN3, TACSTD2, TAMM41, TENM2, TFPI2, TGFB1, TGFB2, TGFBI, THAP12,
THSD4, TLR2, TMC7, TMEM54, TMPO, TNFRSF6B, TNS3, TPD52L1, TRABD2A, TSC22D3, TSPAN6, TTC5, TUBB2A, TXNIP, VANGL2, VEGFA, VEGFC, WDR70, XDH, XTBD1, ZBED2, ZBTB39, ZCCHC4, ZFP36, ZFP64
